Gene list: rotenone-5920
Species: Homo sapiens
Database: Harmonizome dataset CMAP Signatures of Differentially Expressed Genes for Small Molecules
Set type: small molecule perturbation
Association: gene-small molecule associations by differential expression of gene following small molecule perturbation
Measurement: gene expression by microarray

Increased expression (100):
- ADAM22 (ADAM metallopeptidase domain 22)
- AGMAT (agmatinase (putative))
- AKR7A3 (aldo-keto reductase family 7 member A3)
- ALDOB (aldolase, fructose-bisphosphate B)
- ALPK3 (alpha kinase 3)
- APOLD1 (apolipoprotein L domain containing 1)
- ARTN (artemin)
- ATP9B (ATPase phospholipid transporting 9B)
- BCL6 (BCL6 transcription repressor)
- BGN (biglycan)
- BTRC (beta-transducin repeat containing E3 ubiquitin protein ligase)
- CACYBP (calcyclin binding protein)
- CCNP (cyclin P)
- CDC14A (cell division cycle 14A)
- CNNM2 (cyclin and CBS domain divalent metal cation transport mediator 2)
- CNOT8 (CCR4-NOT transcription complex subunit 8)
- CRYBG2 (crystallin beta-gamma domain containing 2)
- CSF1R (colony stimulating factor 1 receptor)
- CT55 (cancer/testis antigen 55)
- CXCR4 (C-X-C motif chemokine receptor 4)
- CYP2C9 (cytochrome P450 family 2 subfamily C member 9)
- DCAF15 (DDB1 and CUL4 associated factor 15)
- DEPP1 (DEPP autophagy regulator 1)
- DKFZP434C153
- ELK4 (ETS transcription factor ELK4)
- EN2 (engrailed homeobox 2)
- EPB41L1 (erythrocyte membrane protein band 4.1 like 1)
- FBLN1 (fibulin 1)
- FGL2 (fibrinogen like 2)
- FKBP10 (FKBP prolyl isomerase 10)
- GABRR2 (gamma-aminobutyric acid type A receptor subunit rho2)
- GALNT3 (polypeptide N-acetylgalactosaminyltransferase 3)
- GAN (gigaxonin)
- GNG3 (G protein subunit gamma 3)
- GPR85 (G protein-coupled receptor 85)
- GSK3A (glycogen synthase kinase 3 alpha)
- GYG2 (glycogenin 2)
- HABP4 (hyaluronan binding protein 4)
- HAPLN1 (hyaluronan and proteoglycan link protein 1)
- HEATR6 (HEAT repeat containing 6)
- HIC2 (HIC ZBTB transcriptional repressor 2)
- HTR1E (5-hydroxytryptamine receptor 1E)
- ICOSLG (inducible T cell costimulator ligand)
- IFNAR1 (interferon alpha and beta receptor subunit 1)
- KCNAB2 (potassium voltage-gated channel subfamily A regulatory beta subunit 2)
- LOC100287590
- LRP4 (LDL receptor related protein 4)
- LRRK1 (leucine rich repeat kinase 1)
- LSM4 (LSM4 homolog, U6 small nuclear RNA and mRNA degradation associated)
- MAGEF1 (MAGE family member F1)
- MAGI1 (membrane associated guanylate kinase, WW and PDZ domain containing 1)
- MFAP3L (microfibril associated protein 3 like)
- MORN1 (MORN repeat containing 1)
- MRC2 (mannose receptor C-type 2)
- MRNIP (MRN complex interacting protein)
- MTCL2 (microtubule crosslinking factor 2)
- NOX1 (NADPH oxidase 1)
- NPAS3 (neuronal PAS domain protein 3)
- NPC1 (NPC intracellular cholesterol transporter 1)
- NTRK2 (neurotrophic receptor tyrosine kinase 2)
- PBXIP1 (PBX homeobox interacting protein 1)
- PCDH7 (protocadherin 7)
- PDE4DIP (phosphodiesterase 4D interacting protein)
- PIP (prolactin induced protein)
- PKD1 (polycystin 1, transient receptor potential channel interacting)
- PLEKHF1 (pleckstrin homology and FYVE domain containing 1)
- PLXNB3 (plexin B3)
- PRB3 (proline rich protein BstNI subfamily 3)
- PRM1 (protamine 1)
- PTPRR (protein tyrosine phosphatase receptor type R)
- QSER1 (glutamine and serine rich 1)
- RAD50 (RAD50 double strand break repair protein)
- RASSF1 (Ras association domain family member 1)
- RASSF7 (Ras association domain family member 7)
- RBFOX1 (RNA binding fox-1 homolog 1)
- RETN (resistin)
- RGS4 (regulator of G protein signaling 4)
- RNASEL (ribonuclease L)
- RPS3A (ribosomal protein S3A)
- SENP6 (SUMO specific peptidase 6)
- SGK2 (serum/glucocorticoid regulated kinase 2)
- SLC16A3 (solute carrier family 16 member 3)
- SLN (sarcolipin)
- SOS2 (SOS Ras/Rho guanine nucleotide exchange factor 2)
- SSH3 (slingshot protein phosphatase 3)
- ST3GAL6 (ST3 beta-galactoside alpha-2,3-sialyltransferase 6)
- STC1 (stanniocalcin 1)
- STOML1 (stomatin like 1)
- SYNGR3 (synaptogyrin 3)
- TCEAL2 (transcription elongation factor A like 2)
- TRIM14 (tripartite motif containing 14)
- TRIM25 (tripartite motif containing 25)
- TSC22D2 (TSC22 domain family member 2)
- UAP1L1 (UDP-N-acetylglucosamine pyrophosphorylase 1 like 1)
- ULK2 (unc-51 like autophagy activating kinase 2)
- UNC45A (unc-45 myosin chaperone A)
- VIPR1 (vasoactive intestinal peptide receptor 1)
- ZFP64 (ZFP64 zinc finger protein)
- ZMIZ2 (zinc finger MIZ-type containing 2)
- ZNF76 (zinc finger protein 76)

Decreased expression (99):
- AGBL3 (AGBL carboxypeptidase 3)
- AK5 (adenylate kinase 5)
- AP4M1 (adaptor related protein complex 4 subunit mu 1)
- APBB3 (amyloid beta precursor protein binding family B member 3)
- APOL6 (apolipoprotein L6)
- ARHGEF26 (Rho guanine nucleotide exchange factor 26)
- ARID5A (AT-rich interaction domain 5A)
- ASIC3 (acid sensing ion channel subunit 3)
- ATAT1 (alpha tubulin acetyltransferase 1)
- ATG10 (autophagy related 10)
- BAAT (bile acid-CoA:amino acid N-acyltransferase)
- BCL11B (BCL11 transcription factor B)
- BRINP2 (BMP/retinoic acid inducible neural specific 2)
- BTF3P11 (basic transcription factor 3 pseudogene 11)
- C22orf46P (chromosome 22 open reading frame 46, pseudogene)
- C8orf44 (chromosome 8 putative open reading frame 44)
- CACNA2D2 (calcium voltage-gated channel auxiliary subunit alpha2delta 2)
- CDKL3 (cyclin dependent kinase like 3)
- CISH (cytokine inducible SH2 containing protein)
- CLCN2 (chloride voltage-gated channel 2)
- CLDN8 (claudin 8)
- CPLANE1 (ciliogenesis and planar polarity effector complex subunit 1)
- CRLF1 (cytokine receptor like factor 1)
- CYP2R1 (cytochrome P450 family 2 subfamily R member 1)
- CYP2W1 (cytochrome P450 family 2 subfamily W member 1)
- DES (desmin)
- DOC2A (double C2 domain alpha)
- DOCK3 (dedicator of cytokinesis 3)
- ECM1 (extracellular matrix protein 1)
- EXD3 (exonuclease 3'-5' domain containing 3)
- EXO5 (exonuclease 5)
- FAM50B (family with sequence similarity 50 member B)
- GDF5 (growth differentiation factor 5)
- GEMIN8 (gem nuclear organelle associated protein 8)
- GJA8 (gap junction protein alpha 8)
- GPR68 (G protein-coupled receptor 68)
- GRTP1 (growth hormone regulated TBC protein 1)
- H2AC13 (H2A clustered histone 13)
- H3C8 (H3 clustered histone 8)
- HNRNPA3P1 (heterogeneous nuclear ribonucleoprotein A3 pseudogene 1)
- HPS5 (HPS5 biogenesis of lysosomal organelles complex 2 subunit 2)
- IFIT3 (interferon induced protein with tetratricopeptide repeats 3)
- IL17RB (interleukin 17 receptor B)
- IL32 (interleukin 32)
- KCNS1 (potassium voltage-gated channel modifier subfamily S member 1)
- KCTD20 (potassium channel tetramerization domain containing 20)
- KERA (keratocan)
- KL (klotho)
- KLF3 (KLF transcription factor 3)
- KMT5A (lysine methyltransferase 5A)
- LRRC75B (leucine rich repeat containing 75B)
- MAGEA10 (MAGE family member A10)
- MBL1P (mannose binding lectin 1, pseudogene)
- MCTP1 (multiple C2 and transmembrane domain containing 1)
- MRPL41 (mitochondrial ribosomal protein L41)
- MS4A6A (membrane spanning 4-domains A6A)
- MTNAP1 (mitochondrial nucleoid associated protein 1)
- MX1 (MX dynamin like GTPase 1)
- NAALAD2 (N-acetylated alpha-linked acidic dipeptidase 2)
- NDNF (neuron derived neurotrophic factor)
- NOS1AP (nitric oxide synthase 1 adaptor protein)
- OTUB2 (OTU deubiquitinase, ubiquitin aldehyde binding 2)
- P2RY6 (pyrimidinergic receptor P2Y6)
- PCOTH (prostate and testis expressed opposite C1QTNF9B and MIPEP)
- PDE6C (phosphodiesterase 6C)
- PRELID3A (PRELI domain containing 3A)
- PTCH2 (patched 2)
- RNF39 (ring finger protein 39)
- S100A3 (S100 calcium binding protein A3)
- S100B (S100 calcium binding protein B)
- SCN8A (sodium voltage-gated channel alpha subunit 8)
- SDC3 (syndecan 3)
- SEMA3E (semaphorin 3E)
- SLC25A21 (solute carrier family 25 member 21)
- SLC5A5 (solute carrier family 5 member 5)
- SLC68A1 (solute carrier family 68 member 1)
- SLC7A7 (solute carrier family 7 member 7)
- SNRPN (small nuclear ribonucleoprotein polypeptide N)
- SOX30 (SRY-box transcription factor 30)
- SPATA2L (spermatogenesis associated 2 like)
- SPTLC3 (serine palmitoyltransferase long chain base subunit 3)
- STK32B (serine/threonine kinase 32B)
- SYNGR4 (synaptogyrin 4)
- TCP10L (t-complex 10 like)
- TMEM212 (transmembrane protein 212)
- TNN (tenascin N)
- TSPAN2 (tetraspanin 2)
- UGT2B28 (UDP glucuronosyltransferase family 2 member B28)
- USP20 (ubiquitin specific peptidase 20)
- VGF (VGF nerve growth factor inducible)
- XYLT2 (xylosyltransferase 2)
- ZFP30 (ZFP30 zinc finger protein)
- ZNF197 (zinc finger protein 197)
- ZNF222 (zinc finger protein 222)
- ZNF234 (zinc finger protein 234)
- ZNF37BP (zinc finger protein 37B, pseudogene)
- ZNF385D (zinc finger protein 385D)
- ZNF428 (zinc finger protein 428)
- ZNF667 (zinc finger protein 667)
